Gene list: CPC016 A549 6H-propyl-beta-carboline-3-carboxylate-10.0
Species: Homo sapiens
Database: Enrichr library LINCS L1000 Chem Pert
Set type: genes differentially expressed after treatment with a drug or compound
Resource: https://clue.io/

Up-regulated or higher (147):
SPDL1 ZNF10 TALDO1 NBR1 TCF3 IL13RA1 YIPF1 NR0B2 CTSL DICER1 ACD ST8SIA3 PRNP IGHMBP2 CDH3 PYGL MAP2K2 NCR3 IGFALS CCND2 RBKS POLR2I IL22RA1 KDM5B PRPSAP2
TBX2 KIF17 BCAR3 WSB1 SEC63 ETS1 PIGF TBC1D1 NUDT21 SMC3 FRMPD1 NPRL3 ZWINT KATNA1 KDM4A HSPA4 DBI ACLY HSPA1L ZBTB24 PRPF18 ZXDC MARS1 IGHM BNIP3
PATJ IDH3B PDPK1 TGFB1 COPS7B PTPRC MT1G KNG1 PHC1 PRPF4 APMAP NRXN2 IL16 HAVCR1 HUS1 PPIA NRP1 IDS ITGB1BP1 ITGA5 SOS2 FOXM1 TAPBPL PRDM5 KIF22
TCF12 KCNA3 HUNK PCNA ITPR1 DCAF11 CPD BRD3OS TM4SF1 SYNRG TNFRSF25 NEU2 MPZL1 PHKA1 GABPB1 LMO4 PRC1 NEMP1 IGFBP1 DDX4 IGKC ZWILCH LILRB3 FASTKD5 MSX1
TGFBR2 HSPG2 ADRA1A PGAM1 YRDC LPAR2 ARHGEF12 LSM14A PPIC PCBD1 MEIS3P1 HMOX1 PPFIBP2 PTPN22 XK MYCBP2 TANC2 PLCE1 RASGRP2 ITGA2B YME1L1 TAOK2 PRDM1 SLC27A3 MLEC
NEUROD6 SHTN1 NOVA2 ZKSCAN5 IL27RA LRPAP1 CCL17 ORC1 NOS2 USP15 ID4 DDX28 ATOSB GAPDH INPP5B UBR7 HERPUD1 INTS9 DTNA CASP1 POU3F1 CEP76

Down-regulated or lower (110):
- GOLPH3L (golgi phosphoprotein 3 like)
- AMZ2 (archaelysin family metallopeptidase 2)
- ZZEF1 (zinc finger ZZ-type and EF-hand domain containing 1)
- SLC22A1 (solute carrier family 22 member 1)
- BTC (betacellulin)
- SIKE1 (suppressor of IKBKE 1)
- ZPBP (zona pellucida binding protein)
- ASAP3 (ArfGAP with SH3 domain, ankyrin repeat and PH domain 3)
- HADHB (hydroxyacyl-CoA dehydrogenase trifunctional multienzyme complex subunit beta)
- CASP10 (caspase 10)
- CAPRIN1 (cell cycle associated protein 1)
- PUM2 (pumilio RNA binding family member 2)
- EHD1 (EH domain containing 1)
- CD6 (CD6 molecule)
- RAB11FIP2 (RAB11 family interacting protein 2)
- HESX1 (HESX homeobox 1)
- ABCC3 (ATP binding cassette subfamily C member 3)
- ABLIM1 (actin binding LIM protein 1)
- ASGR2 (asialoglycoprotein receptor 2)
- CEP85 (centrosomal protein 85)
- CYTL1 (cytokine like 1)
- DLG3 (discs large MAGUK scaffold protein 3)
- TNFRSF4 (TNF receptor superfamily member 4)
- BAHD1 (bromo adjacent homology domain containing 1)
- BLOC1S1 (biogenesis of lysosomal organelles complex 1 subunit 1)
- ERG (ETS transcription factor ERG)
- CGREF1 (cell growth regulator with EF-hand domain 1)
- HRH3 (histamine receptor H3)
- ACYP2 (acylphosphatase 2)
- AKR1C1 (aldo-keto reductase family 1 member C1)
- GPATCH8 (G-patch domain containing 8)
- AKT3 (AKT serine/threonine kinase 3)
- DSCR4 (Down syndrome critical region 4)
- DNAJC4 (DnaJ heat shock protein family (Hsp40) member C4)
- PLAAT2 (phospholipase A and acyltransferase 2)
- ARRB2 (arrestin beta 2)
- CALM1 (calmodulin 1)
- DDX19A (DEAD-box helicase 19A)
- EIF1AX (eukaryotic translation initiation factor 1A X-linked)
- ARMH3 (armadillo like helical domain containing 3)
- ABHD5 (abhydrolase domain containing 5, lysophosphatidic acid acyltransferase)
- DKC1 (dyskerin pseudouridine synthase 1)
- CAPNS1 (calpain small subunit 1)
- IKBKE (inhibitor of nuclear factor kappa B kinase subunit epsilon)
- ATP4A (ATPase H+/K+ transporting subunit alpha)
- ALDH6A1 (aldehyde dehydrogenase 6 family member A1)
- BABAM2 (BRISC and BRCA1 A complex member 2)
- CDH2 (cadherin 2)
- ACO2 (aconitase 2)
- DYRK1A (dual specificity tyrosine phosphorylation regulated kinase 1A)
- COL8A1 (collagen type VIII alpha 1 chain)
- GNAT1 (G protein subunit alpha transducin 1)
- EEF1G (eukaryotic translation elongation factor 1 gamma)
- COG7 (component of oligomeric golgi complex 7)
- ZNF862 (zinc finger protein 862)
- PRB1 (proline rich protein BstNI subfamily 1)
- CCL19 (C-C motif chemokine ligand 19)
- ARHGAP25 (Rho GTPase activating protein 25)
- ZNHIT1 (zinc finger HIT-type containing 1)
- DENR (density regulated re-initiation and release factor)
- TMED10 (transmembrane p24 trafficking protein 10)
- RETREG2 (reticulophagy regulator family member 2)
- PRKAR1B (protein kinase cAMP-dependent type I regulatory subunit beta)
- CCL5 (C-C motif chemokine ligand 5)
- ADCY2 (adenylate cyclase 2)
- HADHA (hydroxyacyl-CoA dehydrogenase trifunctional multienzyme complex subunit alpha)
- CHCHD7 (coiled-coil-helix-coiled-coil-helix domain containing 7)
- DEPDC5 (DEP domain containing 5, GATOR1 subcomplex subunit)
- CHI3L1 (chitinase 3 like 1)
- GNG11 (G protein subunit gamma 11)
- B3GAT1 (beta-1,3-glucuronyltransferase 1)
- ZSCAN12 (zinc finger and SCAN domain containing 12)
- GGA1 (golgi associated, gamma adaptin ear containing, ARF binding protein 1)
- CCDC33 (coiled-coil domain containing 33)
- CCDC92 (coiled-coil domain containing 92)
- HHEX (hematopoietically expressed homeobox)
- DPYD (dihydropyrimidine dehydrogenase)
- SSTR3 (somatostatin receptor 3)
- ESRRA (estrogen related receptor alpha)
- ZSCAN16 (zinc finger and SCAN domain containing 16)
- APC (APC regulator of Wnt signaling pathway)
- CASP6 (caspase 6)
- GDI2 (GDP dissociation inhibitor 2)
- ADM (adrenomedullin)
- ADGRB3 (adhesion G protein-coupled receptor B3)
- DDX3X (DEAD-box helicase 3 X-linked)
- APOC4 (apolipoprotein C4)
- ARF1 (ARF GTPase 1)
- ACTG1 (actin gamma 1)
- SPX (spexin hormone)
- CPS1-IT1 (CPS1 intronic transcript 1)
- GABRA4 (gamma-aminobutyric acid type A receptor subunit alpha4)
- CRYZL1 (crystallin zeta like 1)
- BIN1 (bridging integrator 1)
- HEMK1 (HemK methyltransferase 1, mitochondrial release factors N(5)-glutamine)
- FST (follistatin)
- FPR3 (formyl peptide receptor 3)
- AP3S2 (adaptor related protein complex 3 subunit sigma 2)
- DNAL4 (dynein axonemal light chain 4)
- ATPAF2 (ATP synthase mitochondrial F1 complex assembly factor 2)
- C6orf62 (chromosome 6 open reading frame 62)
- PLXNA1 (plexin A1)
- ZYX (zyxin)
- ATXN7L1 (ataxin 7 like 1)
- GHITM (growth hormone inducible transmembrane protein)
- ATP2A3 (ATPase sarcoplasmic/endoplasmic reticulum Ca2+ transporting 3)
- CIB2 (calcium and integrin binding family member 2)
- ASMT (acetylserotonin O-methyltransferase)
- DHRS9 (dehydrogenase/reductase 9)
- DHRS2 (dehydrogenase/reductase 2)
